Gene list: CPC004 PC3 6H-methyl 2,5-dihydroxycinnamate-10.0
Species: Homo sapiens
Database: Enrichr library LINCS L1000 Chem Pert
Set type: genes differentially expressed after treatment with a drug or compound
Resource: https://clue.io/

Up-regulated or higher (17):
ABCC6, ARL2BP, BABAM2, CA14, CLCNKB, DICER1, EDA, EMILIN1, HSP90B1, HSPH1, IGF2R, IGHM, NUBP2, PTK2B, TBC1D31, UMPS, XK

Down-regulated or lower (9):
ZNHIT3, ZNF79, CD3E, ALDH9A1, ALDOA, CLEC1B, ALOX5AP, JPT2, FGFR3
